# GSE186810,GSE186813 2 V 5 FURIN MOUSE

Organism: Mus musculus
Source: Enrichr library RummaGEO DrugPerturbations 2025
Set type: genes differentially expressed after treatment with a drug or compound
Resource: https://rummageo.com/

Up-regulated or higher (630):
Abcb1b, Abcc1, Abcd3, Abhd6, Abi2, Abl2, Acer2, Acly, Acot12, Acot6, Actbl2, Actl7a, Acvr1, Adam11, Adh4, Adipor1, Ado, Ago3, Ahctf1, Ahi1, Ajuba, Akap11, Aldh1l2, Alg2, Alg9,
Alkbh8, Ampd3, Ankrd13c, Ankrd28, Ankrd46, Ankrd50, Ankrd9, Antxr1, Antxr2, Aph1b, Appbp2, Arf6, Arfgef3, Arhgef12, Arhgef5, Arhgef9, Armc2, Arv1, Aste1, Atf2, Atf6, Atf6b, Atg2b, Atic, Atp2a2,
Atp2c1, Atp6v1b2, Atrnl1, Axl, B4galnt2, B4gat1, Baiap2l2, Bcl2l2, Bend3, Bex4, Blcap, Bltp3b, Bmpr2, Bok, Bri3bp, Bspry, Btaf1, Btc, Btla, C1s1, Ca12, Ca2, Cacna1c, Cacna2d1, Canx,
Cap2, Carmil1, Cbx7, Ccar1, Ccdc43, Ccdc50, Ccnyl1, Cd109, Cd200, Cd28, Cd2ap, Cd44, Cd9, Cdc14b, Cdc25a, Cdc42bpa, Cdc42bpb, Cdc73, Cdip1, Cdk8, Cdkl5, Cdv3, Cers5, Cflar, Chd1,
Chst2, Cited2, Ckap4, Clcn4, Clptm1l, Colgalt1, Cox11, Cpox, Cpped1, Cpsf2, Crebzf, Crtap, Cry1, Crybg3, Csnk1a1, Csnk1g3, Cth, Ctif, Ctps1, Cwc27, Cxcl16, Cxcl9, Cyb561a3, Cyb5b, Cysrt1,
Daglb, Dcaf12, Dcbld2, Ddhd2, Ddx10, Ddx3x, Desi1, Dgat2, Dip2c, Dis3, Dlst, Dmrta2, Dmxl2, Dnaaf2, Dnah12, Dnaja1, Dnaja2, Dnajb7, Dnajc11, Dnajc21, Dnajc25, Dock3, Dolk, Dsel, Dtwd2,
Dtx2, Dusp14, Dusp2, Dusp3, E2f5, Echdc2, Eda2r, Efnb1, Egr4, Ehd2, Eif4g2, Eif5, Elane, Elavl1, Elovl6, Entpd6, Eogt, Hlf, Epb41, Nbl1, Epc2, Epm2aip1, Ercc6l2, Erlin2, Etaa1,
Exph5, Ext1, Fam204a, Fam20a, Fam8a1, Fastkd3, Fbxl18, Fbxo33, Fbxw11, Fbxw7, Fem1a, Fem1b, Fer1l6, Fgd1, Fhip1a, Fitm2, Flvcr1, Fndc3a, Foxf2, Foxn3, Frat1, Frrs1, Frrs1l, Fubp3, Galnt7,
Gar1, Gas6, Rgs16, Gfod1, Gfpt1, Gk5, Gldn, Gnb1l, Golim4, Golph3, Gpam, Gpd2, Gphr, Gpr174, Gpr3, Gpr68, Gtf2e1, Gtf3c2, Gucy1a1, H6pd, Hbs1l, Hccs, Heatr1, Hells, Hexim1,
Hnrnpa1, Hnrnpab, Hnrnpll, Cpd, Hook1, Hps4, Hsd17b7, Hspa4l, Hspa9, Hspd1, Hsph1, Ibtk, Icmt, Icos, Igsf10, Il1rap, Il2, Inhba, Inpp5a, Ints13, Ints14, Ints2, Invs, Ipo4, Ipo8,
Irgq, Isca1, Itga2, Itga9, Itgb1, Itm2a, Itpripl2, Ivd, Ivns1abp, Jak2, Jazf1, Jmy, Josd1, Jrk, Kcnj10, Kcnj14, Kcnj2, Kcnq2, Kcnq5, Kctd10, Kif1b, Klhl5, Knop1, Krt17, Ktn1,
Lancl3, Laptm4b, Lig3, Lipg, Lman1, Lman2l, Lnpk, Lpin3, Lrba, Lrrc1, Lrrc41, Lrrc49, Lrrc70, Lrrc8b, Lrrk2, Lrrn3, Lsm8, Lsmem1, Lsmem2, Lss, Ltbp4, Mafg, Mafk, Malt1, Man1a2,
Map3k7, Mapk6, Marchf8, Marcksl1, Mars2, Mboat7, Mcam, Mcoln1, Mcu, Mcur1, Mdn1, Metap1, Mettl16, Mex3c, Mex3d, Mfhas1, Mfsd6, Mid1ip1, Mid2, Mmrn2, Mocs1, MORC2, Mospd2, Mpp2, Mpzl1,
Mrpl45, Mrtfb, Msantd2, Mthfd2l, Myo6, Myo9a, Naa25, Naa35, Nadk, Naf1, Ncbp1, Nckap1, Ncoa1, Ncs1, Nek10, Neto2, Nf1, Nfat5, Nkrf, Nmt2, Nol8, Nopchap1, Npat, Npepps, Npl,
Npr3, Nras, Nsf, Nsmce3, Nsun2, Nt5dc3, Nudt15, Nup50, Nup54, Nus1, Nvl, Oat, Odaph, Or10g6, OR7C2, Orai1, Mia, Otud4, Otud6b, Otud7b, Oxsr1, P2ry1, P4ha2, Pacc1, Pafah2,
Pals2, Paqr3, Pard6b, Pcdhgb4, Pcdhgc3, Pcgf3, Pcsk1, Pde10a, Pde12, Pde7a, Pdgfb, Pdha1, Pdk3, Pdxdc1, Pdxk, Pef1, Pgrmc2, Pheta1, Phtf2, Pi4k2b, Pias2, Pigk, Pigm, Pik3ap1, Pkn3,
Plagl2, Plbd2, Plek, Plekhh1, Plpp2, Pls1, Plxnb2, Pofut1, Pogk, Poglut2, Poglut3, Polm, Polr1b, Pou2af1, Pphln1, Ppip5k2, Ppm1a, Ppp2cb, Ppp2r3a, Ppp4r3b, Prcp, Prelid3a, Prkab2, Prkar2a, Prkx,
Prmt6, Psme3, Pter, Ptger2, Ptger4, Ptgs1, Pus10, Pus7, Pxylp1, Rab14, Rab15, Rabgap1, RABL2B, Rap2b, Raph1, Rasa2, Rasal2, Rasgef1b, Rasl10b, Rbm26, Rbms3, Rbpj, Rbsn, Rcan1, Rdh10,
Rel, Reps1, Rffl, Rhob, Rnf141, Rnf149, Rnf19a, Ro60, Rprd1b, Rragb, Rragd, Rrs1, Rtl6, Rtn4, Ryk, Sacs, Sap30, Sbf2, Scamp1, Scin, Sdc1, Sde2, Sec23a, Sec24d, Sec61a2,
Sele, Senp2, Septin8, Setdb2, Sgk1, Sgpl1, Spp1, Sh2b2, Sh3bgrl, Shb, Siah2, Sigmar1, Six1, Six4, Slc12a2, Slc12a8, Slc16a1, Slc16a10, Slc16a6, Slc19a1, Slc19a2, Slc1a4, Slc26a11, Slc26a2, Slc2a8,
Slc30a5, Slc30a6, Slc35d3, Slc35f2, Slc39a10, Slc52a2, Slc5a3, Slc5a6, Slc68a1, Slc6a6, Slc71a2, Slc7a11, Slc7a6, Smcr8, Snx27, Soat1, Socs7, Sort1, Sos2, Sowahc, Spart, Spata32, Spin4, Sppl3, Spred1,
Srpk3, Srsf2, Srsf6, Stam, Stc2, Stk40, Strbp, Stx3, Stx6, Sypl1, Taf4b, Tapt1, Tarbp1, Tardbp, Tbc1d24, Tbp, Tent4b, Tex15, Tfcp2l1, Tfrc, Tgif2, Thap2, Thbs1, Thumpd1, Tlcd2,
Tm7sf3, Tm9sf4, Tmem145, Tmem165, Tmem168, Tmem184c, Tmem19, Tmem248, Tmem254, Tmem38b, Tmem39a, Tmem51, Tmtc4, Tnfaip1, Tnk2, Tnpo3, Tom1l1, Top1, Tpm1, Tpp1, Trmt1, Trp53inp2, Trps1, Trub1, Tsc22d2,
Tspan3, Tsr1, Ttc39b, Ttll4, Tusc1, Twist1, Txndc5, Tysnd1, Tyw2, Tyw3, Ube3a, Ube3c, Ubiad1, Ubp1, Usb1, Usp10, Usp15, Usp30, Usp45, Usp54, Utp15, Utp4, Vash2, Vcl, Vps50,
Wars2, Wdfy3, Wwc2, Xpo7, Yipf2, Yipf6, Ythdf1, Ywhag, Zbtb38, Zdhhc13, Zdhhc17, Zdhhc2, Zdhhc5, Zdhhc9, Zfp239, Zfp318, Zfp322a, Zfp346, Zfp365, Zfp422, Zfp653, Zfp667, Zfp672, Zfp90, Zfyve16,
Zmat3, Zmpste24, Zmym1, ZNF251, ZNF324

Study: GSE186810, GSE186813
